Set: Nevirapine-200 mg/kg in Saline-Rat-Liver-1d
Species: Rattus norvegicus
Database: Enrichr library DrugMatrix
Set type: genes differentially expressed in rat or human cells and tissues after a compound
Resource: https://ntp.niehs.nih.gov/drugmatrix/

Up-regulated or higher (328):
A2m, Aadac, Abcb11, Abcb6, Abcc2, Abcc3, Acaa1b, Acaa2, Acadm, Acsl4, Acy1, Acyp1, Adora3, Adprs, Afg3l2, Ahcy, Akr1c14, Akr1d1, Akr7a3, Alad, Aldh3a2, Ammecr1l, Ankrd13c, Anp32e, Anpep,
Apcs, Araf, Arf4, Arpin, Atp5mc1, Atp5mc3, Atp5pb, Atp6ap2, Babam2, Banf1, Bet1, Bkgd, Bola1, Bri3, Bsg, Bzw1, C1qbp, Ca3, Capn15, Cavin3, Cd14, Cd3d, Cdc42, Cdc50a, Cdh1,
Cept1, Cert1, Ces1c, Chst10, Cib1, Cidea, Cisd1, Cks1b, Clk4, Cmpk1, Cnot10, Cope, Cops4, Cops9, Cox14, Cpt1a, Creg1, Csde1, Cul3, Cxcl11, Cxxc5, Cyb5a, Cyb5b, Cyp1a2, Cyp2c11,
Cyp2c6, Cyp3a18, Cyp3a23-3a1, Dapk1, Dcxr, Ddc, Ddx42, Ddx6, Decr1, Dhrs1, Dlat, Dnajb9, Dnpep, Dram2, Dusp7, Dynll2, Emc10, Emc3, Enpp2, Ephx1, Erlin1, Etf1, Faap24, Fabp7, Fam98a,
Fcf1, Fech, Fkbp1a, Fmo5, Fndc3a, Ftcd, Gamt, Gda, Gdi2, Gfm1, Ghdc, Glod5, Glyatl2, Grpel1, Gsta2, Gstm1, Gsta3, Gstt3, Hacl1, Hadh, Hadhb, Hao2, Havcr1, Herpud1, Hmga2, Hmgn1,
Hp, Hprt1, Hsd17b2, HSD3B, Hsd3b7, Hspa8, Hspe1, Htra1, Ibsp, Icam1, Immt, Inmt, Ipo7, Irf7, Irf9, Itih4, Itpa, Ivns1abp, Jade1, Kansl1l, Kcna2, Kgd4, Klc4, Kynu, Lage3,
Lias, LOC679725, LOC685548, Lrp11, Lsm5, Lyar, Lypla2, Macroh2a1, Maf, Mag, Manba, Maob, Marchf6, Mat2b, Mbl1, Med1, Mgat3, Mmp2, Mrfap1, Mrpl14, Mrpl16, Mrpl17, Mrpl9, Mrps12, Mrps23,
Mrps24, Mrps5, Mrps7, Myadm, Nae1, Ndufa5, Ndufb11, Nedd8, Nipsnap1, Nipsnap3a, Nlgn2, Nptxr, Nqo1, Nr1i2, Nxt1, Oas1k, Pabir1, Pacc1, Papss1, Pbld1, Pcca, Pecr, Pfdn1, Pfdn5, Pgam1,
Pgk1, Pgrmc1, Phb2, Pigr, Plau, Pld2, Plpbp, Plpp3, Pnpla2, Popdc2, Ppa1, Ppp1ca, Ppp1cb, Ppp2r1b, Ppp4r3a, Prkar2a, Proc, Prps1, Psma1, Psma6, Psmb3, Psmb7, Psmc5, Psmd6, Psmd9,
Psme4, Rab11a, Rack1, Rai14, Ran, Rbbp7, Rbis, Rdh16, Rexo2, RGD1563521, RGD1564906, Rnf128, Rnf181, Rpl12, Rpl18, Rpl39, Rpl6, Rps19, Rps20, Rrp7a, S100b, Samd9, Sar1b, Sars1, Sc5d,
Sccpdh, Scn4a, Sds, Sec11a, Sec31a, Selenbp1, Selenow, Serp1, Serpina10, Sert1, Sf3b2, Shmt2, Slc22a1, Slc2a2, Slc38a3, Slc40a1, Smad5, Smim14, Snx3, Snx5, Sod1, Sod2, Srsf11, Ssna1, Ssr2,
Stat3, Stbd1, Stradb, Stt3b, Sub1, Sult1e1, Tacr1, Tarbp2, Tcp1, Tfam, Tfg, Thada, Timm10, Timm13, Timm23, Tjp1, Tmed7, Tmem14c, Tmem97, Tmt1a, Tnf, Tpp1, Tprg1l, Tpsb2, Tram1,
Trappc13, Tspan12, Ttc1, Tuba1b, Txn1, Uba2, Ube2b, Ube2l6, Ubl3, Ufsp2, Ugdh, UGT1A6, Ugt2b15, Uqcrc2, Urah, Urod, Usp18, Vdac2, Vdac3, Vps25, Vps29, Vps51, Wdr12, Xirp1, Yipf5,
Zfand6, Zfhx4

Down-regulated or lower (272):
Apoc1 Fah Park7 Ppp1r3c Dmgdh Rps10 Hal Pex13 Serpina11 Aadat Serpind1 Ldhal1 Atp5f1a RGD1565157 Mrpl15 Dexi Azgp1 Amfr Cpq Insig2 Cd63 Slco2b1 Cox7b Stac3 Pck1
Ei24 Nr1h3 C1s Pnrc1 G6pc1 Ndufb8 Avpr1a Klf15 Uox Otc Slpi Rbp1 Plbd1 Prodh2 Serping1 RGD1565889 Gck Rps15 Cdo1 Rida Oaf Arhgef28 Hspa5 Eci3 Ccs
Isca2 Mst1 Agpat2 Fbxo9 Fh C4bpb Apoa2 Swi5 Tpt1 C1qb Osgin1 SULT1C1 C3 Apoe Cth Ndufb5 As3mt Slc66a2 Rcl1 Lrp1 Csrp1 Nsdhl Aif1 Slc27a2 Acss2
Tsc22d1 Glul Lcat Tmem150a Abcc6 Map2k5 Fahd2a Cxcl12 Eef2 Rpl10a Arg1 Pc Tm4sf4 Agt Adh1c Tmbim6 Atp5mc2 Mat1a Slc19a2 Cfi Ebp Mrpl27 Pkdcc Pts Sdc2
Sparc Wfdc2 Nrep Slc25a25 Manf G0s2 Nit1 Kdelr1 Cpb2 Uqcrh Itih3 Aqp5 Gnmt Papss2 Prodh1 Nnt Rpl32 Pah Sypl1 Fth1 Pnp Cd302 Stard10 Apoa1 Ppdpf
Sigmar1 Fst Upb1 Amacr Wbp1l Atp5mf Tmem183a Tst Vkorc1 Rbm8a Alb Ang Prelid1 Tmem205 Pmvk Prph C1qc Ugp2 Sult2a1 Klkb1 Sumo3 Grhpr Ndufb7 Mtarc1 Sdf2l1
Fbxw5 Pdia3 Hspb3 Spp2 Eef1b2 Pttg1ip Rnase4 Gk Rnf130 Slc22a7 Srsf5 Vtn Atp5f1c Mtarc2 Cyp2a2 Serpina3m Cd74 Sdhb C9 Tmem176a Acsl1 Iah1 Id2 Fam162a Mgst1
Abca8a Rps11 Orm1 Gc Ndufa3 Etfb Fasn Hrg RGD1561181 Prkd3 Fads2 Cp Tat Prdx1 Retsat Copz1 Rad23b Cox5a Mgat4b Os9 Mrps16 Ceacam1 Pxmp2 Bckdhb Hsbp1
Selenop Dnajc3 Tsku Nudt4 C4bpa Marveld1 Gbe1 RT1-Da Ldha Cpn1 Pon1 Pgap6 Gjb1 Gabarap Rps17 Dgat2 Btf3 Tmpo Napa Plg F10 Chpt1 Rps5 Bach1 Ndufv2
Igfbp3 C1qa Lamp2 Rnaset2 Adtrp Pdia4 Comt Lipc Rarres2 Aspg Gls2 Fgb Depp1 Rps8 Khk Akr1a1 Cyp2c22 Acadl Smpdl3a Fetub Esd Ndufs2 Rpl29 Apoa5 Acads
Cyp4f6 Acly LOC120101643 Aldh6a1 C13h1orf115 P4hb Fcna Zfp36l1 Kmo Tspan31 Ninj1 Fbp1 Enpep Srd5a1 Ccl6 Mcee Rpl10 Sult1a1 Hsd17b10 Mrps35 Fabp1 Cyp2e1
